# LJP008 HEPG2 24H-PD-0325901-1.11

Organism: Homo sapiens
Source: Enrichr library LINCS L1000 Chem Pert
Set type: genes differentially expressed after treatment with a drug or compound
Resource: https://clue.io/

Up-regulated or higher (108):
ABAT, ABHD4, ACAA1, ADH6, AFP, AGT, AHNAK, AKR1B10, AKR1C1, AKR1C2, AKR1C3, ALDH3A2, ALDH6A1, APOA1, APOE, ARHGEF3, B4GALT1, BBOX1, BEX1, C1orf115, CAT, CCDC69, CCNG2, CDH2, CDKN2C,
CDO1, CEBPA, CFB, CHI3L2, CPS1, CSTA, DBI, DDX3Y, DHRS1, DMXL1, EIF1AY, EPHX2, ERBB2, FABP7, FAXDC2, FDFT1, FOXO4, FXYD2, FXYD3, GATM, GLUL, GPER1, GPM6B, GPX3, GRIA2,
GSTA1, GSTA4, HDAC6, HLA-B, HMGCS1, HMGN3, HMOX1, ID2, KLHDC2, KYNU, MAF, MINDY1, MPC2, MSMO1, MTMR11, MTSS1, MVP, NCOA4, NEFL, NFIL3, NIPSNAP1, NUPR1, PAH, PARP2, PBLD,
PCP4, PDGFC, PDZK1, PEX11A, PHGDH, PIP5K1B, PLA2G4A, PNRC1, PRKAR2B, PRKCA, PSIP1, PSMB8, PSMB9, RBKS, RETREG1, RNASE4, SERPINA1, SESN1, SIDT2, SLC4A4, SUB1, SULT1A1, SULT1C2, SYNE2, TF,
TMT1A, TRH, TSKU, TSPAN31, TXNIP, VAT1, VAV3, WWOX

Down-regulated or lower (97):
- AKAP12 (A-kinase anchoring protein 12)
- ALDH1A3 (aldehyde dehydrogenase 1 family member A3)
- AREG (amphiregulin)
- ASPN (asporin)
- BAD (BCL2 associated agonist of cell death)
- BID (BH3 interacting domain death agonist)
- BZW2 (basic leucine zipper and W2 domains 2)
- CCN1 (cellular communication network factor 1)
- CCN2 (cellular communication network factor 2)
- CD36 (CD36 molecule (CD36 blood group))
- CILP (cartilage intermediate layer protein)
- CLC (Charcot-Leyden crystal galectin)
- CLEC2B (C-type lectin domain family 2 member B)
- COL10A1 (collagen type X alpha 1 chain)
- COL14A1 (collagen type XIV alpha 1 chain)
- COL3A1 (collagen type III alpha 1 chain)
- COL6A3 (collagen type VI alpha 3 chain)
- CST7 (cystatin F)
- CXCL1 (C-X-C motif chemokine ligand 1)
- CXCL8 (C-X-C motif chemokine ligand 8)
- CYBRD1 (cytochrome b reductase 1)
- DCBLD2 (discoidin, CUB and LCCL domain containing 2)
- DDX21 (DExD-box helicase 21)
- DNAJB6 (DnaJ heat shock protein family (Hsp40) member B6)
- DUSP6 (dual specificity phosphatase 6)
- EIF4A1 (eukaryotic translation initiation factor 4A1)
- ELK3 (ETS transcription factor ELK3)
- EPHA2 (EPH receptor A2)
- EREG (epiregulin)
- F2RL1 (F2R like trypsin receptor 1)
- FABP4 (fatty acid binding protein 4)
- FABP5 (fatty acid binding protein 5)
- FAP (fibroblast activation protein alpha)
- FCER1A (Fc epsilon receptor Ia)
- FN1 (fibronectin 1)
- FOSL1 (FOS like 1, AP-1 transcription factor subunit)
- G0S2 (G0/G1 switch 2)
- GDF15 (growth differentiation factor 15)
- GEM (GTP binding protein overexpressed in skeletal muscle)
- GNG11 (G protein subunit gamma 11)
- GREM1 (gremlin 1, DAN family BMP antagonist)
- GSPT1 (G1 to S phase transition 1)
- HES1 (hes family bHLH transcription factor 1)
- HOPX (HOP homeobox)
- HSD17B11 (hydroxysteroid 17-beta dehydrogenase 11)
- HSPH1 (heat shock protein family H (Hsp110) member 1)
- ICAM1 (intercellular adhesion molecule 1)
- IER3 (immediate early response 3)
- IGF1 (insulin like growth factor 1)
- IGFBP4 (insulin like growth factor binding protein 4)
- IGHM (immunoglobulin heavy constant mu)
- IGKC (immunoglobulin kappa constant)
- INHBA (inhibin subunit beta A)
- INPP1 (inositol polyphosphate-1-phosphatase)
- ITGA6 (integrin subunit alpha 6)
- JAG1 (jagged canonical Notch ligand 1)
- KCNE4 (potassium voltage-gated channel subfamily E regulatory subunit 4)
- KIT (KIT proto-oncogene, receptor tyrosine kinase)
- KPNA2 (karyopherin subunit alpha 2)
- KRT19 (keratin 19)
- LIF (LIF interleukin 6 family cytokine)
- MAFF (MAF bZIP transcription factor F)
- MMP12 (matrix metallopeptidase 12)
- MMP3 (matrix metallopeptidase 3)
- MMP9 (matrix metallopeptidase 9)
- MTHFD2 (methylenetetrahydrofolate dehydrogenase (NADP+ dependent) 2, methenyltetrahydrofolate cyclohydrolase)
- MYC (MYC proto-oncogene, bHLH transcription factor)
- NOLC1 (nucleolar and coiled-body phosphoprotein 1)
- ODC1 (ornithine decarboxylase 1)
- PDLIM3 (PDZ and LIM domain 3)
- PDLIM5 (PDZ and LIM domain 5)
- PHLDA1 (pleckstrin homology like domain family A member 1)
- PHLDA2 (pleckstrin homology like domain family A member 2)
- RPP25 (ribonuclease P/MRP subunit p25)
- RRS1 (regulator of ribosome synthesis 1)
- SEMA3A (semaphorin 3A)
- SERBP1 (SERPINE1 mRNA binding protein 1)
- SFRP4 (secreted frizzled related protein 4)
- SLC12A2 (solute carrier family 12 member 2)
- SLC16A3 (solute carrier family 16 member 3)
- SLC38A1 (solute carrier family 38 member 1)
- SLC5A6 (solute carrier family 5 member 6)
- SLCO4A1 (solute carrier organic anion transporter family member 4A1)
- SPRY4 (sprouty RTK signaling antagonist 4)
- SPTAN1 (spectrin alpha, non-erythrocytic 1)
- STEAP1 (STEAP family member 1)
- STIP1 (stress induced phosphoprotein 1)
- TCFL5 (transcription factor like 5)
- TFPI2 (tissue factor pathway inhibitor 2)
- TFRC (transferrin receptor)
- THBS1 (thrombospondin 1)
- THBS2 (thrombospondin 2)
- THY1 (Thy-1 cell surface antigen)
- TMEM204 (transmembrane protein 204)
- TNFAIP6 (TNF alpha induced protein 6)
- TSPAN4 (tetraspanin 4)
- XIST (X inactive specific transcript)
